Organism: Homo sapiens
Source: Harmonizome dataset Tahoe Therapeutics Tahoe 100M Perturbation Atlas
Set type: drug perturbation
Association: gene-drug perturbation associations by differential expression of gene following drug perturbation
Measurement: gene expression by RNA-seq

Increased expression (100):
- LMO7 (LIM domain 7)
- EMP1 (epithelial membrane protein 1)
- ANXA1 (annexin A1)
- PPP1R15A (protein phosphatase 1 regulatory subunit 15A)
- HSP90AB1 (heat shock protein 90 alpha family class B member 1)
- APLP2 (amyloid beta precursor like protein 2)
- MBNL2 (muscleblind like splicing regulator 2)
- EZR (ezrin)
- ASPH (aspartate beta-hydroxylase)
- HSP90AA1 (heat shock protein 90 alpha family class A member 1)
- TMC5 (transmembrane channel like 5)
- EEPD1 (endonuclease/exonuclease/phosphatase family domain containing 1)
- SLC38A2 (solute carrier family 38 member 2)
- VEGFA (vascular endothelial growth factor A)
- AKAP13 (A-kinase anchoring protein 13)
- PCSK5 (proprotein convertase subtilisin/kexin type 5)
- PTPRK (protein tyrosine phosphatase receptor type K)
- HNRNPA2B1 (heterogeneous nuclear ribonucleoprotein A2/B1)
- MAML2 (mastermind like transcriptional coactivator 2)
- MBNL1 (muscleblind like splicing regulator 1)
- GDA (guanine deaminase)
- ITGA6 (integrin subunit alpha 6)
- IMMP2L (inner mitochondrial membrane peptidase subunit 2)
- ATP1B1 (ATPase Na+/K+ transporting subunit beta 1)
- ZSWIM6 (zinc finger SWIM-type containing 6)
- EFNA5 (ephrin A5)
- ENO1 (enolase 1)
- SIK3 (SIK family kinase 3)
- SET (SET nuclear proto-oncogene)
- DOCK5 (dedicator of cytokinesis 5)
- INTS6 (integrator complex subunit 6)
- DSPP (dentin sialophosphoprotein)
- ARHGEF12 (Rho guanine nucleotide exchange factor 12)
- AGR3 (anterior gradient 3, protein disulphide isomerase family member)
- HSP90B1 (heat shock protein 90 beta family member 1)
- GULP1 (GULP PTB domain containing engulfment adaptor 1)
- CRIM1 (cysteine rich transmembrane BMP regulator 1)
- SYNE2 (spectrin repeat containing nuclear envelope protein 2)
- UBC (ubiquitin C)
- DNAJC5 (DnaJ heat shock protein family (Hsp40) member C5)
- EIF4A2 (eukaryotic translation initiation factor 4A2)
- PKM (pyruvate kinase M1/2)
- DST (dystonin)
- EFNB2 (ephrin B2)
- MYO1E (myosin IE)
- SGMS2 (sphingomyelin synthase 2)
- GCLC (glutamate-cysteine ligase catalytic subunit)
- FRMD5 (FERM domain containing 5)
- RASEF (RAS and EF-hand domain containing)
- BAIAP2L1 (BAR/IMD domain containing adaptor protein 2 like 1)
- CEMIP2 (cell migration inducing hyaluronidase 2)
- UBASH3B (ubiquitin associated and SH3 domain containing B)
- HSPA9 (heat shock protein family A (Hsp70) member 9)
- CALR (calreticulin)
- MYOF (myoferlin)
- GOLGB1 (golgin B1)
- FOSB (FosB proto-oncogene, AP-1 transcription factor subunit)
- MED13 (mediator complex subunit 13)
- RAPGEF2 (Rap guanine nucleotide exchange factor 2)
- DNAJA1 (DnaJ heat shock protein family (Hsp40) member A1)
- BRD2 (bromodomain containing 2)
- TNIK (TRAF2 and NCK interacting kinase)
- YAP1 (Yes1 associated transcriptional regulator)
- TJP1 (tight junction protein 1)
- ASAP2 (ArfGAP with SH3 domain, ankyrin repeat and PH domain 2)
- COBL (cordon-bleu WH2 repeat protein)
- BACE2 (beta-secretase 2)
- PTPN12 (protein tyrosine phosphatase non-receptor type 12)
- AGPAT5 (1-acylglycerol-3-phosphate O-acyltransferase 5)
- CD55 (CD55 molecule (Cromer blood group))
- SPTBN1 (spectrin beta, non-erythrocytic 1)
- HSPA8 (heat shock protein family A (Hsp70) member 8)
- TOM1L2 (target of myb1 like 2 membrane trafficking protein)
- IGF2BP2 (insulin like growth factor 2 mRNA binding protein 2)
- P4HA1 (prolyl 4-hydroxylase subunit alpha 1)
- MYADM (myeloid associated differentiation marker)
- CYSTM1 (cysteine rich transmembrane module containing 1)
- SEPTIN9 (septin 9)
- CCNY (cyclin Y)
- NCEH1 (neutral cholesterol ester hydrolase 1)
- LDHA (lactate dehydrogenase A)
- ERRFI1 (ERBB receptor feedback inhibitor 1)
- SMC1A (structural maintenance of chromosomes 1A)
- MGAT5 (alpha-1,6-mannosylglycoprotein 6-beta-N-acetylglucosaminyltransferase)
- ATP2B1 (ATPase plasma membrane Ca2+ transporting 1)
- FAM107B (family with sequence similarity 107 member B)
- MACC1 (MET transcriptional regulator MACC1)
- GRB10 (growth factor receptor bound protein 10)
- DSTN (destrin, actin depolymerizing factor)
- AHR (aryl hydrocarbon receptor)
- IL1RAP (interleukin 1 receptor accessory protein)
- IQGAP1 (IQ motif containing GTPase activating protein 1)
- MACROD2 (mono-ADP ribosylhydrolase 2)
- MPZL3 (myelin protein zero like 3)
- FNIP1 (folliculin interacting protein 1)
- FAT1 (FAT atypical cadherin 1)
- LCN2 (lipocalin 2)
- FBXO11 (F-box protein 11)
- MARCHF3 (membrane associated ring-CH-type finger 3)
- LDLRAD4 (low density lipoprotein receptor class A domain containing 4)

Decreased expression (100):
CEACAM5 NPSR1 CEACAM6 GAPDH TMSB10 S100A6 KRT18 CTNNB1 SCD RPL23 RPL35A HSD17B12 PDIA3 FGFR2 RPS6 RPS21 H1-0 PRSS3 RPL34 LOC112694756 FLNB RPS19 GOLGA4 KRT8 CEMIP
S100P HLA-C S100A9 ITGB4 S100A10 RPS24 ACSS2 RPL26 RPL12 GMDS RRBP1 RPLP1 GNAS PTMA GPX2 JUP TRIM31 ACACA FDFT1 RPL11 SAMD12 AGR2 AVL9 NECTIN2 EIF1
TPT1 MUC17 ESRP1 PPARG WARS1 CEACAM1 KRT17 ST14 PPDPF GSTP1 MON2 ACSL3 RPS25 C6orf132 FASN SLC45A4 HLA-A ACTN4 KRT7 DLG1 TNFRSF10B HMGA1 SMC4 TNRC18 TAX1BP1
ACSL1 PARP14 KRT19 RPL32 RPS5 HMGCR FOXK2 MUC1 MYL12B SPINT2 ACTG1 EPB41L1 CLTC SLC6A14 GARS1 CEP95 LYZ TRIM2 LY6E APOL6 RAB2A RPL17-C18orf32 BCL2L1 TMPRSS4 RNF43

Gene list: Gemfibrozil_KATO III
Gemfibrozil perturbation in KATO III cell line (Tahoe Therapeutics)
